# GSE77108 4 V 7 SAHA HUMAN

Organism: Homo sapiens
Source: Enrichr library RummaGEO DrugPerturbations 2025
Set type: genes differentially expressed after treatment with a drug or compound
Resource: https://rummageo.com/

Up-regulated or higher (858):
SH3BP4 B4GALT1 DUSP8 ZSWIM9 ZC3H7B SUMF2 ZFX TRIP6 RER1 CLIC3 TGFA AHNAK2 KSR1 MEST CAVIN1 COL4A6 SIPA1L1 ACD THOC3 BDNF NKG7 KALRN GALNT10 C3 FOSL2
AFAP1 NR2F1 CDH11 CLMP ARRDC4 CHIC2 TMEM61 SLC39A7 TCEAL2 SMIM3 NYAP1 YLPM1 PDE4DIP DMBT1 SPIRE1 LOXL4 SNAPIN UNC5B GATA3 DDAH1 RETSAT PTRH1 ARHGAP22 SMAD3 MKKS
PCDHB10 MRAS NKAPL SNAI2 ASIC1 CCDC12 TBX20 NUAK1 URGCP PXMP2 IL1R1 KCNS1 SH3BP2 HEG1 FAM86B1 STEAP3 POFUT1 SFRP1 ZBTB4 KANK1 RPL15 DAW1 PLIN2 NR2F2 UBAP1
BCL2L1 CBX6 CDH2 MFAP2 CUX1 SLC15A4 UPP1 FZD1 NAIP NLRP2 DMD TLX1 MAG PACS1 KNDC1 NALF1 TRABD2B ANPEP SLC41A3 RGPD1 KREMEN1 DHDDS AMOT CPPED1 RFLNB
TAGLN LATS2 SLC16A2 CES4A TNS1 TFDP1 CCN2 HGSNAT NRXN1 GRK3 RNF121 PCDHGA4 ACSL1 SLC38A1 CDK11A ARHGAP32 SELENOW ACKR1 PMEPA1 TSPAN17 GLI2 SACK1G SPARC LHFPL6 MYH2
RTL6 PTPMT1 FN1 TCAF2 EGFR ABLIM3 GSTT2B TTLL10 SLC29A3 PRR15 DNPEP RTL3 SLC35E1 AQP7 ANKRD33B SZRD1 LRRC51 NRXN3 BCL6 PHLDA1 P4HA2 HDLBP RRS1 PTK2B PTPN21
NFE2L3 FGF1 TEKT4 OLFM1 LRFN3 LDLR CCN5 EXT1 THBS2 SHISA3 PSD3 ANGPT1 LAMA4 TMEM236 TSPAN9 ACTG2 PHLPP1 CDKN2A TBX3 TIMP2 PIR FBXO42 ZNF622 PXDN SIX2
CACFD1 FMN2 PCDH7 CD99 NALCN ARL4C VAX2 PEA15 EZR TSC22D3 WNT5B SDC3 RPL7L1 CD53 NDRG1 TLCD2 RNF41 STS ERAP2 DUSP12 RNASE4 CDYL SLC25A37 TBL1X NDST1
CNN1 IL17RA HSD11B1 CHST3 SUMF1 MAP7D3 MTARC2 AMOTL2 GJD3 AJUBA NFATC3 PKHD1L1 HKDC1 NRG1 LASP1 C17orf107 ADRB1 PM20D2 PRSS23 MGARP KLC1 GBX2 CEACAM19 KIRREL1 RAB6B
PCDHGB7 RFLNA RPL4 GLRX TOM1L1 NDEL1 TFAP2A KCNK3 GM2A LOX TMEM164 C1orf115 SEMA4F SLC9D1 TRIOBP CFH TNS3 PDPK1 NSG1 PRKCE KCNJ10 ING1 CLEC3B HSPA5 TFE3
SYBU NPC2 PRELP LINGO1 RBM24 ITSN1 PRDX5 FRRS1 SPRYD3 MVB12B CYP21A2 PLCD3 FBLN2 KCNJ6 HTR1D ABHD2 ACO1 COL6A2 SNX19 GORASP2 APP GPX7 PCOLCE2 PAPSS2 ERRFI1
PKP2 ARHGAP10 EIF2S3B SIL1 SLC7A14 MARCHF4 RPN1 DOCK5 SLC22A31 PLAU UQCC6 PABPC1 TCTN1 APPL2 MBTPS1 TMEM248 FILIP1L AP3S2 EPAS1 NAV3 C8orf48 GALNT15 COPZ2 BLTP2 MRO
PLK2 NBPF3 PDCD5 HEBP1 FSTL3 AKR1B1 MKRN3 ELFN2 ARHGAP21 CYFIP2 PAQR5 TBC1D3I UBASH3B FUT8 SCD5 TEAD1 CMIP ACVR1B EDA2R RGS4 KBTBD7 LPIN2 BCO2 DAAM2 PSG5
GALNS FAM114A1 PTGFR ALKBH5 SEPTIN9 FAM120C GGCX ARHGEF10 VCL CPNE7 TYRP1 PUDP SHD SPON1 TBCB DDRGK1 PTPN3 GJA5 CCBE1 SALL3 CARMIL1 PAPPA PLEK2 CYBRD1 TUSC1
PPFIBP2 ARPIN-AP3S2 FOXD4L5 CYTH3 SLC31A2 ATP6V1E2 NBPF8 BRPF3 MARCHF3 PVR SLC22A9 IMMP2L PCDH10 TOX TRPM1 CXCL16 KIAA1191 IQSEC2 CAMK2N1 TCF7L2 ATXN10 SNX33 NOA1 OXTR STK39
MTCH1 TMEM18 RPS4X FBN2 LCN10 FN3KRP FBH1 BPIFB1 RPS14 ABCC1 ZHX3 CD9 DLG1 CSRP1 IFT172 ENTREP2 SPOCK1 DDX60L HOXA1 PTGER4 LAMA2 RIMS4 RHPN2 SH2D4A DNAJC1
CLDN1 SPECC1L AQP7B CDC42EP3 PTPRJ OTOG RAB7A AXL ZFAND3 IGFBP3 MPZ ABCB1 YWHAH C1orf21 GALNT2 RPL6 PROC PARVA ASPNAT DUSP16 TUB TATDN2 POMZP3 RGS10 ID2
SLIT2 DNAJB1 CITED2 GFPT2 NBPF26 FGG SNX32 CD22 TBC1D20 USB1 LTBP3 MICA CDKN1B PLEKHA6 JAG1 MB21D2 PIP5K1A CRIM1 NUDT16 NOMO1 VASN BICC1 ZG16B PM20D1 SMAD9
NAAA PTPRA BOK SPATS2 NAV1 POU4F1 ETFB SLC9A8 SUSD2 SHROOM3 PPP3CA ALDH1A3 H2AC6 NDST2 FSTL1 LYRM4 FAM168A RGPD2 C19orf84 PHYHIP TBC1D9 LRP12 SERPINA3 COL4A5 UQCC1
IQCN TSPAN33 GNAZ SLC41A1 NPTN THBS1 ST6GALNAC6 ARHGAP35 RHD IL33R GADD45A KIF1C TYRO3 TMEM42 FGF13 SLC35B2 ZDHHC5 ERCC6 NME6 RORA CRCP SERTAD2 KDM5C METTL27 ZNF425
DYNLL1 GABARAPL1 STK40 CTTNBP2 PLXNA4 IGF1R PTX3 POLR3D FPR3 SMAD6 QDPR GPHN POLDIP3 RECK CHMP2A ENDOD1 SLC1A1 SSH1 AGAP1 PINK1 RRAS2 TMEM100 PABPC4 IAH1 CTPS1
RCC1 SYNJ2 SRPX2 ANKRD44 LGALS3BP ANKRD52 SLC39A11 PNPLA4 CABLES1 FAM167A RAB11FIP1 LAPTM5 RAB11FIP5 LGALS3 CLDN11 CACNG6 ADIRF COL6A1 TMEM38A ICAM1 TJP2 PITPNA SMOX RRP8 MYADM
ID3 ZNF185 DERL3 TXNIP DHX58 PRR16 ZNF395 CD200 SERPINE2 PSG4 GSN FARP2 HSPB8 INSR PITPNM3 ENTHD1 GSTM3 DKK3 PDLIM3 SSTR1 EPS8L2 SERPINA5 ABI3BP TMTC1 TXNDC11
ABCC3 TRNP1 ID1 PTPN1 MXRA7 GRB14 ITM2A NDRG4 TIMM17B GMNN ATP11A FKBP9 SRGAP1 TAL1 HERPUD1 NAV2 UNC13B HABP4 PADI2 SLC25A38 PCDHGB1 LOXL2 PRKCA PDE1C WBP1
TSPEAR EXOC6B ATRNL1 XBP1 TMEM156 GGT5 TUBGCP2 MYRIP ZNF394 PRG2 KCTD18 SLAMF9 PIGP PDLIM1 IFITM2 FPR1 CACNG8 NOTCH2NLB ACTA2 LAMB3 B4GAT1 TBC1D2 TPM1 ORMDL3 H6PD
KLF9 TCEAL6 TGFBI DUSP5 SLC16A12 PI4KB PRKX AK5 CSTF2 FOXJ2 SERPINA1 BEX2 IGFBP6 LRRC23 IER2 TIMP1 NFKBIL1 COL8A1 TCN2 PYCR1 PSG8 SEC14L2 CNTN3 HSFX2 COL17A1
ERMAP SGK1 LRTM3 VEPH1 DCBLD2 ITGA3 PTPRH PTGES2 NPRL2 NQO1 PTTG1IP PLA2R1 MELTF FAM90A1 MSH3 ADRB2 KLHL36 MYLK2 DAZAP2 RRAGA DNAJC15 GLIPR1 B4GALNT4 ANTXR1 ITGB4
ATOH8 DUSP10 ITPK1 TNFRSF1A SLIT3 ZDHHC7 BGLAP NEK6 CHPF SEC24D MYOD1 ATP2A3 PITRM1 FBXW8 LMO7 ADAMTS1 MANBAL SNRPN CSF1 TBC1D2B SLC2A10 PARD3B TXNRD3 INSYN2B SULF1
CAPN2 SPIN2B CDCA4 PCDHA4 ALDH18A1 KIAA0319L EMC3 MAP3K1 HLA-DMA AGFG2 AREL1 RNF216 HFE LARP1 TPD52L1 PMM1 KLHL3 RIPPLY1 LIMK2 SEMA3D LTBP1 TBC1D14 POLR2J3 EPOP IL6
KRT18 SLC16A14 DUSP14 ATG101 FLRT3 RNASET2 KRT80 ATP6V0A4 GPRC5A PCDHB7 SFTPA2 MYO18B ARSK KAZN PTMS LGR4 S1PR3 ZNF175 KDELR2 DNASE1L1 CELF2 UPK3BL1 BACE1 PFKM YBX3
DOCK7 CD68 SMIM29 PARD3 SPAAR TNFRSF10D CPA4 PDE10A DYNC2I1 SRPX PLSCR4 SURF4 GLIPR2 CADM3 RDH13 RGS7 TRIM74 RNF150 NDN COL22A1 ADA MEGF6 MAOA HEXA LRRC20
HEY2 ADAMTS15 NAPRT VIPR1 DNPH1 SMAD7 RTL10 CD99L2 ZNF558 GADD45B THBD CERS2 NPRL3 COL5A1 PPP1R3C RFTN1 TTLL12 TMEM35A SLC1A4 ANK3 CCNB3 CCDC32 HRH2 TMEM9 KLF4
ADRA1B PCDHGA3 DCXR DIP2C ERLN BET1L LIPG PRSS3 HRCT1 NANOS1 CRYL1 OPN3 TGFB2 STAT3 LYG2 BEX5 DIO2 MN1 TEAD3 TK2 SRGN SLC35E4 SEC61A1 ATOH7 RBMS2
MAP4K5 MILR1 SNCG CTIF VCAN DENND5A SYT15B DUSP3 ZBTB47 TMEM14C SPRY2 ARL4D GATA4 CDKN2B BIN1 LRRC3 ATP1A4 URB1 FYCO1 C1D RAB5B ZNF595 SEMA3C CAMK4 SH3KBP1
SHC3 SATB2 COPS7A LRP3 CCDC85A PLEKHA7 PRKCZ IRS1

Down-regulated or lower (1264):
A2M, AACS, ABCA6, ABCB7, ABCD2, ABCG1, ACE, ACSM3, ACSS1, ADA2, ADAMTS18, ADAMTS3, ADAMTS6, ADCY4, ADD2, ADGRF5, ADGRL4, AFAP1L1, AFAP1L2, AFDN, AGAP2, AGAP9, AIF1L, AIFM1, AK7,
AKAP12, AKR1C1, AKR1C2, ALDH1A1, ALDH1A2, ALDH6A1, ALDH7A1, ALPK1, ALPK3, AMPD3, AMPH, ANAPC7, ANGPT2, ANK1, ANK2, ANKEF1, ANKRD20A1, ANKRD36B, ANKRD45, ANKRD55, ANKRD6, ANLN, ANTXR2, AP3M2, AP4B1,
APCDD1L, APLN, APMAP, APOB, APOBEC3G, APOC1, APOD, APOL1, APOL2, APOL3, APOL6, ARC, ARG2, ARGLU1, ARHGAP25, ARHGAP31, ARHGAP6, ARHGAP9, ARHGEF15, ARHGEF6, ARL4A, ARMCX2, ARMCX4, ARMH4, ARRB1,
ASB13, ASF1B, ASGR1, ASRGL1, ASS1, ATAD5, ATCAY, ATP1B3, ATP6V1G2, ATP8A1, AUNIP, AURKA, AWAT2, BAALC, BACE2, BACH2, BCL10, BCL11B, BCL2A1, BCL2L11, BCL6B, BDKRB2, BECN1, BEND4, BIRC5,
BLM, BMERB1, BMF, BMP5, BRCA1, BRD8, BTG1, BTG2, BUB1, BUB1B, BZW2, C10orf53, C12orf60, C14orf132, C1orf54, C1R, C22orf15, C2CD2, C2CD4B, C3orf52, C6orf141, C8orf88, CA13, CABCOCO1, CABP4,
CACHD1, CACNA1A, CALCRL, CALM1, CAMK2B, CAMKV, CAPN11, CAPN9, CASP10, CASP8, CATSPERT, CBLN2, CBLN3, CBX2, CBX8, CC2D2A, CCDC122, CCDC14, CCDC15, CCDC152, CCDC3, CCDC80, CCDC81, CCL2, CCL28,
CCNA1, CCNA2, CCNB1, CCNB2, CCND1, CCND2, CCNDBP1, CCNJL, CCSER1, CCZ1B, CD109, CD177, CD24, CD34, CD55, CD69, CD7, CD79B, CD93, CDC123, CDC14A, CDC20, CDC45, CDCA2, CDCA7,
CDCA7L, CDCA8, CDCP1, CDK1, CDK13, CDK2AP1, CDKL1, CDR2, CDRT15L2, CEACAM1, CEACAM21, CELF3, CEMIP, CENPC, CENPE, CENPF, CENPH, CENPI, CENPN, CENPU, CENPVL3, CENPW, CEP55, CETP, CFAP161,
CFAP221, CFAP54, CFAP57, CFAP91, CFAP97, CFI, CHAC2, CHAF1A, CHD4, CHN1, CHRNE, CHST13, CHST15, CHST8, CHSY1, CIP2A, CIPC, CISH, CKAP2L, CLASP2, CLDN10, CLDN5, CLDN7, CLEC1A, CLEC1B,
CLIC2, CLSPN, CLU, CMC2, CNGA1, CNOT10, CNRIP1, CNTNAP1, CNTNAP3, CNTRL, COA1, COL12A1, COL1A2, COL25A1, COL9A1, COLEC12, COLQ, COQ3, CORO2B, CPED1, CPNE8, CPOX, CPSF6, CPT1C, CPXM1,
CPXM2, CRACD, CRIP3, CRIPTO, CRISPLD1, CRLS1, CRY1, CRYBG1, CTHRC1, CTNNB1, CTSC, CTSK, CTSS, CTSV, CUBN, CUZD1, CX3CL1, CXADR, CXCL1, CXCL10, CXCL12, CXCL3, CXCL6, CXCL8, CXCR4,
CYB5A, CYP1A1, CYP27A1, CYP2E1, CYP2S1, CYRIA, CYTL1, CYYR1, DACH1, DAPK2, DCAF12L1, DCAF4, DCUN1D3, DDX11, DDX39B, DDX3Y, DDX41, DENND11, DEPP1, DHDDS, DHDH, DHFR, DHX34, DIAPH1, DIPK2A,
DIPK2B, DIRAS3, DLGAP5, DLL4, DMTF1, DNAAF9, DNAH11, DNAH2, DNAJC22, DNAJC9, DNASE2B, DNM1, DNMBP, DNMT3B, DOC2B, DOCK10, DOCK2, DOCK4, DPEP1, DPYSL3, DRC11, DRC8, DTD1, DTL, DTNA,
DUOXA1, DUSP4, DUSP6, DYNC1I1, DYNLT2, DYSF, ECD, EEF1A2, EFCC1, EFNA1, EFNB2, EGFLAM, EGLN3, EHD3, EIF1AY, EIF2B2, ELMO1, ELMOD1, EMCN, EMILIN1, EML6, ENC1, ENDOU, ENPP1, ENPP4,
ENTPD1, EPHA4, EPHB2, ERC2, ERG, ERN1, ERV3-1, ERVFRD-1, ESM1, ETS1, ETS2, ETV4, ETV5, EVI2A, EXO1, EXOC6, EZH2, F2RL1, F8A2, F8A3, FABP4, FABP5, FAM110D, FAM124B, FAM131B,
FAM162A, FAM163A, FAM171B, FAM78A, FAM89A, FANCD2, FANCI, FANK1, FAR2, FBLN7, FBP1, FBXL13, FBXO32, FBXO39, FCHO1, FEZF2, FGD5, FGF11, FGF5, FGF8, FHIP1A, FIGNL1, FILIP1, FIRRM, FLRT2,
FLT4, FMNL3, FOXP1, FRMD5, FRMPD4, FSCN3, FUCA2, FXYD6-FXYD2, FYCO1, FZD4, GABRP, GAL3ST3, GALNT1, GALNT18, GARIN2, GAS2L3, GASK1B, GBP2, GBP4, GCH1, GCNT2, GDAP1, GDPGP1, GFRA1, GGH,
GIMAP1-GIMAP5, GIMAP2, GIMAP4, GIMAP6, GIMAP7, GIMAP8, GINS2, GINS4, GIPC2, GLB1L, GLDC, GLMN, GLT8D2, GLYAT, GMDS, GMFG, GNA14, GNG11, GOLGA8A, GOLGA8B, GOLM1, GPCPD1, GPR160, GPR162, GPR173,
GPR22, GPR37, GPRIN3, GPX3, GRAPL, GRB10, GREM1, GRIA3, GRIK5, GSAP, GSTM1, GSTT1, GUCY1B1, GULP1, GVQW3, GYG1, GYG2, GYPC, GYPE, GZMA, H2AZ1, H2BC4, HACD4, HADH, HAPLN1,
HAPLN3, HAUS8, HCK, HCLS1, HCN3, HDAC1, HDAC9, HDGFL3, HEATR3, HECW2, HELB, HEPHL1, HERC1, HERC5, HHEX, HHIP, HID1, HIP1, HJURP, HLA-A, HLA-B, HLA-DRB1, HLA-DRB3, HMCN1, HMCN2,
HMGB2, HMMR, HMOX1, HMX2, HNMT, HNRNPM, HOXA10, HOXA7, HOXA9, HOXB3, HOXD1, HPSE, HPSE2, HSPA2, HSPB2, HTR1B, HTRA3, ICA1, ICOSLG, IFI16, IFI44, IFIH1, IGF2BP1, IGFBP2, IGSF3,
IHO1, IL15, IL18, IL1A, IL31RA, IL32, IL33, IL3RA, IL7, INA, INO80C, INPP1, INPP5D, INPP5F, IQGAP2, IQGAP3, IRAK2, IRF6, ISOC1, ITGA1, ITGA10, ITGA6, ITGA7, ITGBL1, ITM2C,
ITPA, ITPKB, ITPR1, JAK1, JAKMIP1, JAM3, JCAD, JPH4, KCNA2, KCNH8, KCNK1, KCNK6, KCNMB1, KCNMB3, KCNN2, KDM5D, KDR, KHDRBS1, KHDRBS3, KIAA0040, KIAA1217, KIAA1958, KIF11, KIF15, KIF18B,
KIF20A, KIF20B, KIF4A, KIF5A, KIF5C, KITLG, KLF5, KLF8, KLHL6, KLRG1, KNL1, KNTC1, KPNA2, KRABD2, KSR2, L1CAM, LACC1, LAMC2, LAMP3, LANCL3, LAPTM4B, LAYN, LDB2, LDLRAD4, LEPROT,
LGALS3, LGALS9, LHFPL5, LHX6, LHX9, LITAF, LMNB1, LMO2, LMO3, LOC100288966, LOC102724023, LONRF3, LOXL3, LPAR4, LPAR6, LPIN1, LRCH2, LRIG1, LRMDA, LRRC17, LRRC19, LRRC37A2, LRRC8B, LRRCC1, LRRTM4,
LXN, LYPD6, LYSMD2, LYVE1, MAFF, MAGEH1, MALL, MAMDC2, MANF, MANSC1, MAP10, MAP2K6, MAP3K21, MAP4K4, MAP6, MAPRE2, MARCHF9, MARCKSL1, MBOAT1, MCCC1, MCF2L2, MCM10, MCM4, MCM8, MCM9,
MCUB, MDK, MED17, MEDAG, MEF2C, MELK, METAP1, MEX3A, MFHAS1, MGP, MGST2, MICB, MINAR2, MINDY4, MIS18A, MIS18BP1, MKI67, MKNK1, MLKL, MLLT11, MLLT3, MMAB, MMP1, MMP10, MMP12,
MMP17, MMP2, MMP28, MOCOS, MOV10L1, MPO, MPPE1, MRAP2, MRC1, MRPL15, MRPL9, MRPS6, MS4A4E, MS4A7, MST1R, MT1G, MTHFD1, MTHFD2L, MTMR9, MTO1, MTSS1, MTUS1, MUC19, MUL1, MX1,
MYBL2, MYCL, MYCN, MYEOV, MYL3, MYLK, MYO10, MYO15B, MYO1B, MYO1D, MYO1E, MYO3B, MYO5C, N4BP3, NCAM1, NCAM2, NCAPD3, NCAPG, NCAPG2, NCKAP5, NCOR2, NDC80, NDRG2, NDUFA10, NDUFA9,
NDUFAF6, NEDD4L, NEK11, NEK2, NEMP2, NES, NEURL1, NFATC2, NFKB1, NFKBIZ, NHSL1, NHSL2, NIBAN1, NID2, NIPAL1, NLGN4Y, NLK, NLRC5, NME5, NMI, NMNAT3, NMRK1, NOD1, NOD2, NOL9,
NOMO2, NOMO3, NOTCH4, NOX4, NPAP1, NPFFR2, NPIPA2, NPIPB13, NPIPB15, NPIPB2, NPIPB4, NPTX2, NRARP, NRIP3, NRK, NRN1, NRP1, NRP2, NRROS, NTN1, NTPCR, NUDT11, NUF2, NUP107, NUP35,
NUP42, NUP93, NYNRIN, OAS1, OAS2, OAS3, ODAD2, OLFM2, OLIG2, OPRL1, OR10A3, OR1J1, OR1J2, OR52E4, OR5B2, OSBPL10, OXNAD1, P2RX4, P2RX7, P4HA3, PABPC5, PAIP2B, PALB2, PALD1, PALLD,
PALM2AKAP2, PANX1, PAPSS1, PAQR8, PARP15, PAX9, PCDH10, PCDH12, PCDH17, PCDH9, PCDHA10, PCDHB16, PCDHGA12, PCDHGB5, PCNA, PCSK1, PDE3A, PDE3B, PDE4B, PDE4D, PDE7B, PDGFD, PDGFRA, PDK3, PDPR,
PDZD2, PECAM1, PEG10, PELI2, PFKFB3, PGF, PGLYRP2, PHACTR1, PHC1, PHEX, PHF14, PHGDH, PIK3C2B, PINLYP, PIP4K2A, PIP4K2C, PITRM1, PKD1L1, PKN1, PKP4, PLA2G4C, PLAC8, PLCB1, PLCB2, PLCD4,
PLCG2, PLCXD1, PLEKHG1, PLEKHO1, PLK1, PLK4, PLPP6, PLSCR1, PMAIP1, PNMA1, PNMA2, PNPLA3, POF1B, POU2F2, PPARGC1B, PPFIBP1, PPIE, PPM1F, PPP1R14A, PPP1R16B, PPP1R42, PPT1, PPY, PRAG1, PRC1,
PRDM6, PREX2, PRICKLE2, PRKCB, PRKCH, PRKCQ, PROS1, PRPSAP1, PRR11, PRR5L, PRTFDC1, PRTG, PSAT1, PSG8, PSME4, PTCHD1, PTGIS, PTGS1, PTGS2, PTK7, PTN, PTPN13, PTPN6, PTPRB, PTPRE,
PTPRM, PTPRN, PTPRR, PTTG1, PXMP2, PYDC1, QNG1, RAB15, RAB38, RAB39B, RAB3C, RAD21L1, RAD51C, RAD54L, RAET1E, RAI14, RALA, RAMP2, RAMP3, RAPGEF4, RASA3, RASGEF1A, RASGRF2, RASGRP3, RASSF2,
RASSF4, RAVER2, RBM17, RBM6, RBMXL2, RBP1, RBP4, RCAN3, RCBTB2, REC8, REEP1, RELN, REM1, RFC3, RFC4, RFTN2, RGCC, RGPD6, RGS2, RGS7BP, RGS9BP, RHOJ, RHOU, RIMKLB, RIMS2,
RIN2, RIPK2, RMI2, RND1, RND2, RNF115, RNF212, RNF24, RNF8, RNPEP, ROBO1, ROBO2, ROBO4, RORC, RPF1, RPL39L, RPL9, RPS4Y1, RRAGD, RRM2, RSPO3, RYR1, S100A3, S1PR1, SACK1D,
SAMD9L, SAMM50, SAMSN1, SAP30, SCAMP5, SCAND3, SCG5, SCIN, SCN3B, SCN4A, SCN4B, SCN5A, SDR42E1, SEL1L3, SELENOP, SEMA3A, SEMA3G, SERPINB1, SERTAD4, SEZ6L2, SFPQ, SFXN1, SGCE, SGIP1, SH3RF2,
SH3TC2, SHCBP1, SHROOM4, SIM1, SIPA1L2, SIRAL2, SKA3, SKIDA1, SLC12A2, SLC16A4, SLC16A5, SLC16A9, SLC24A1, SLC25A4, SLC2A3, SLC37A1, SLC37A2, SLC38A5, SLC43A3, SLC7A7, SLC7A8, SLC9A9, SLC9C1, SLCO2A1, SLFN11,
SLTM, SMAD1, SMAP1, SMAP2, SMOC1, SNAP25, SNN, SNRK, SNX18, SNX9, SORBS2, SORL1, SORT1, SOX4, SP140L, SP6, SPAG5, SPAM1, SPATA13, SPATA22, SPC24, SPECC1, SPEF2, SPINT1, SPNS2,
SPOCK2, SPRING1, SPRY1, SPSB1, SPTBN1, SPTBN2, SPTLC3, SRD5A3, SSX1, ST20-MTHFS, ST3GAL1, ST3GAL5, STAP2, STARD3NL, STAT1, STAT4, STAT5A, STBD1, STC1, STEAP1B, STIL, STIM2, STK32B, STK33, STMN1,
SULF2, SULT1C4, SULT4A1, SUSD5, SV2A, SVIL, SYCE1, SYN2, SYNE3, SYNGAP1, SYP, SYT1, SYT7, SYT9, TACSTD2, TAF11, TAF7L, TANK, TBC1D4, TBC1D7, TC2N, TCEAL7, TCF7L1, TCF7L2, TCHH,
TCIM, TCTN3, TDRD7, TDRD9, TDRKH, TEX2, TFPI2, TFRC, TG, TGFBR2, TGFBRAP1, THRB, THSD1, THY1, TIGD2, TLDC2, TLR1, TM4SF1, TM4SF18, TMC7, TMCC3, TMEM131L, TMEM163, TMEM170A, TMEM204,
TMEM71, TMOD1, TMT1B, TNFAIP8, TNFRSF10A, TNFRSF11A, TNFRSF19, TNFRSF4, TNFRSF9, TNFSF10, TNFSF15, TNFSF4, TNIP3, TNR, TOP2A, TOR1A, TOX4, TP53, TPD52, TPGS2, TPMT, TPX2, TRAF5, TRERF1, TRIB1,
TRIM16, TRIM25, TRIM38, TRIP13, TRIT1, TRO, TRPV2, TRPV4, TSHZ3, TSPAN11, TSPAN12, TSPAN15, TSPAN18, TSPAN32, TTC38, TTC9B, TTK, TUBA1B, TUBB2B, TUSC3, TXNL1, TXNRD2, TYMS, UBE2E2, ULBP1,
UNC13A, UNC5A, UNC5C, USP4, USP44, USP48, USP9Y, UTP11, UTRN, UTY, UVSSA, VAMP8, VASH1, VAT1L, VCAM1, VRK1, VRK2, VWA1, VWA3A, VWA5A, VWA8, VWF, WARS1, WIPF1, WLS,
WNT8B, WNT9A, WSB1, WSCD1, XG, XKR7, XPA, XPNPEP1, XRCC2, YAE1, YPEL2, ZBTB2, ZCCHC2, ZDHHC14, ZDHHC4, ZFHX4, ZFP2, ZFY, ZIC1, ZIC4, ZNF124, ZNF132, ZNF215, ZNF26, ZNF286A,
ZNF311, ZNF334, ZNF415, ZNF418, ZNF419, ZNF429, ZNF439, ZNF462, ZNF486, ZNF506, ZNF518A, ZNF521, ZNF549, ZNF552, ZNF560, ZNF578, ZNF600, ZNF618, ZNF621, ZNF626, ZNF641, ZNF660, ZNF662, ZNF682, ZNF722,
ZNF738, ZNF761, ZNF816, ZNF846, ZNF853, ZNF880, ZNF883, ZNF888, ZNF90, ZSCAN16, ZSCAN9, ZSWIM6, ZWINT, ZYG11A

Study: GSE77108
